BB-19-ZK81_0.01uM
Homo sapiens, Harmonizome dataset NIBR DRUG-seq U2OS MoA Box Gene Expression Profiles

Dose=0.01uM, 2,4-Dihydro-4-(phenylmethyl)-5-(3-pyridinyl)-3H-1,2,4-triazole-3-thione, Dopamine beta-monooxygenase Inhibitors targeting DBH (Novartis, 667615)

Link: https://pubchem.ncbi.nlm.nih.gov/compound/667615
Set type: drug perturbation
Association: gene-drug perturbation associations by differential expression of gene following drug perturbation
Measurement: gene expression by RNA-seq

Increased expression (9):
MYL6, RPL28, XKR7, GFRA2, TNNT1, TIMM8B, MPV17, GNG5, FKBP1A
